Gene list: CPC006 SKM1 6H-at-mlpcn csc-006-10.0
Species: Homo sapiens
Database: Enrichr library LINCS L1000 Chem Pert
Set type: genes differentially expressed after treatment with a drug or compound
Resource: https://clue.io/

Up-regulated or higher (104):
AAK1, ABR, ACD, ADCY2, ADH5, ADSL, AKAP13, ALDH7A1, AMPD1, ANK1, ANO3, APEH, APMAP, ASRGL1, ATP2B1, BAHCC1, BMAL1, BTBD2, BTF3P11, C2CD5, CAP2, CBLL1, CCKAR, CCL18, CD55,
CD81, CDC14B, CDH3, CDHR1, CENPN, CEP76, CLN3, CMAS, COL8A2, COX7C, CPD, CRBN, CREB1, CRLF3, CUL9, CYLD, CYP2W1, DAPK1, DENND1C, DKFZP434A062, DNTTIP2, DPT, DRD2, DYNC2LI1, EI24,
EIF4B, ENPP1, ENTREP3, EPHX2, ERLIN1, FAM149B1, FBXO9, FERMT2, GAPDH, GPD2, GRID2, GRIK1, GYS1, HEY1, HLA-DRA, HMOX1, HOXA2, HTR1B, IDUA, IFT81, IGF2BP2, IQSEC3, ITGA8, JADE2, JMJD7,
JUN, KAT8, KCNK5, L1CAM, MAIP1, NPAS1, NR0B2, NR2E3, OGT, PAX4, PLCE1, PPFIBP1, SGF29, SLC25A13, SNCA, STUM, STX1A, TBC1D1, TMEM230, TRIM13, UBQLN2, WASHC4, XK, ZNF783, ZNF787,
ZNF79, ZNHIT2, ZNHIT3, ZNHIT6

Down-regulated or lower (54):
ACOT9, MELK, DOCK9, SMNDC1, CPNE6, CRIPT, EAF2, CDK10, CYFIP1, KNOP1, DPY19L2P2, FBXO24, AKR1C1, SCAND1, PMEPA1, ARFRP1, ICAM3, CNOT6, BCL2, ARHGAP32, ADCY2, LPGAT1, FN1, GZMB, CEP57,
CPOX, CCND3, SLC35F6, CTNNA1, PPP2R3C, HBS1L, ECM1, GPAA1, ABL1, NRG1, KLHL21, DICER1, BCLAF1, EDA, PBX1, GPR135, STX4, DSN1, TRIM38, CYLD, RC3H2, KIF5B, TSPOAP1, GJB5, DNPH1,
ECEL1, RAB11FIP2, CHMP6, ADGRE5
